Organism: Homo sapiens
Source: Enrichr library RNAseq Automatic GEO Signatures Human
Set type: genes differentially expressed between conditions of a GEO RNA-seq study

Up-regulated or higher (250):
EFCAB14, CHST7, ZFPM2, CDK17, FCN3, S1PR1, SEL1L3, GREB1L, CEACAM21, CCDC85A, ITGA1, ZNF710, TSPYL5, GIMAP1, ITGA8, LONRF3, DGKH, CDX2, SIRPB2, DCHS1, GIMAP1-GIMAP5, LRRC36, DYRK4, CD34, PCDHGA11,
SELE, BLCAP, F2R, GIMAP8, ESM1, FOXI1, PANX3, PDE1A, VSIR, GATA2, EGFL7, CDK2AP2P2, CDH5, AIM2, PRND, JCAD, ADAM28, CPB1, GATA6, MAN1A1, ST8SIA4, AL365273.1, STAB1, AC255361.1, OIT3,
DUSP4, ASTN1, EMCN, GYPC, MYOG, FAT4, GRIN3A, SOX17, SOST, CARD8, APLNR, KDR, ADARB2, ARHGAP28, FABP4, ZNF366, CPNE5, DIPK1B, FAM110D, ZAP70, C1orf54, ENG, SMAGP, MECOM, CFH,
APLN, EFCC1, SNRK, RP11-927P21.4, CAVIN2, VWF, ATP8B1, ZNF704, CSF2RB, RASSF2, FLT4, RIPPLY3, NFIB, ERG, THSD1, ZNF804A, EVX1, SEMA3G, TMEM235, TNFSF10, DACH1, ELMO1, CFAP161, LRRN2, FRMD4B,
DLL4, FMNL1, RASIP1, ASXL3, ANPEP, CALCRL, POU4F2, FKBP1A, PRR29, ABCA4, RASGRP3, MRC1, CLEC14A, GIMAP6, LXN, ETV2, SOX18, FYRD1, GNG11, PLVAP, SH2D3C, CD300LG, TRIM5, SMAD1, HHEX,
IFI16, SOX14, GIMAP7, FAM78A, NLRC3, MYO1H, PRKCH, FHOD1, IGFBP1, TAL1, RP11-488L18.4, PRTG, PTGER4P2, RAMP2, PCDHGB4, BEND7, SLC6A17, EXOC3L1, SOX7, RGS12, LRRC70, TTC29, CLEC10A, MEGF6, OPN5,
PIM3, PITX2, ARL15, FAM107B, C20orf204, SETBP1, TLX1, CD93, ADAMTS7P4, TMEM44, DIPK2B, SLC35E4, BMP2K, RP11-693N9.2, SPTA1, RP11-927P21.5, CLDN5, TMEM204, LOC440461, PROS1, CARTPT, TM6SF1, PCDHB7, GMFG, C2CD4B,
F2RL2, SP5, COLEC10, KLF2, TMOD2, GJA4, TBXA2R, GDPD5, ROBO4, ACVRL1, ICAM2, NR2F2, MYO7A, COLEC12, ADGRF5, PECAM1, SH3BP2, PCDH17, TDRD10, SHE, MYCT1, GPR4, IMPDH1P10, PEAR1, MEX3B,
GIMAP5, TNFAIP2, IGFBP4, NPR3, ABI3, LMO2, AC108938.5, AC097374.2, RCSD1, TPBGL, PCDHB15, CRTAC1, DOCK4, CD37, STIM2, LCP2, RPS6KA2, SLC43A2, SPNS2, KLHDC8A, PRDM8, MIXL1, KALRN, ISM1, EVA1A,
PI16, OR5AK4P, SPAAR, JOSD2, TIAM1, PON3, ERV3-1, RCBTB2, PCDH12, SH3TC1, LYZ, SLC40A1, KCNMB1, BMP4, GCOM1, ADCY4, NKAIN2, MMRN2, TMEM255B, MYZAP, HOPX, CCRL2, ZNF792, ARHGAP29, SP6

Down-regulated or lower (250):
MCOLN2, ALDH18A1, ARHGEF16, PLTP, TAP1, APEH, PDPN, RND3, ENO2, MDH1, PARD6A, MPP7, PCK2, TOB1, LITAF, RBP7, ASB1, CLDN6, RNF5, ESRP2, BRSK2, LAMC2, BAIAP2L1, CAND2, B4GALT6,
P2RX2, FHIP1A, TEAD1, PEBP1, TYSND1, NTM, CLN8, MARVELD2, BDNF, TRIM56, CLDN12, CDH1, FOXB1, JAM2, LEFTY2, DUSP16, SDC2, NAV2, EEF1A2, FA2H, EIF3A, NIPAL1, AIF1L, SIGIRR, ERVMER34-1,
TAFA5, TRIM65, SLC3A2, CNNM2, CTSV, LONP1, OLFM2, CTSC, ST14, AEN, ADGRV1, IL27RA, P3H2, PROM1, PERP, RASGEF1A, LAMA3, PDCD1, SPECC1, COL5A3, IGDCC4, FASTKD4, CYB5R2, LARGE2, TOM1L1,
LGR4, SLC19A3, CLDN1, KLF15, PLP1, SLC39A14, SLC17A9, ACY1, IRS1, KIAA0930, BRI3BP, SEMA5A, PLEKHA5, OXCT2, FBXO27, IRF2BPL, LRATD2, XKR6, PARP8, CPE, ING1, PTPRZ1, TUBA1C, MCRIP2, ADGRG5,
CNTN1, CLDN7, RP3-461F17.3, IFNLR1, DBNDD2, NSUN5P2, COL16A1, MEGF10, NT5C, GPI, SLC35F3, UCP2, EPCAM, RARG, MFGE8, NPTXR, DENND1C, PRR15, TUNAR, ADM2, TLCD4, AIG1, PPP1R35, PYCR2, SLC1A3,
KRT10-AS1, MAPK8IP1, MOB3B, IGSF8, APRT, KCNK1, NRTN, RAB11FIP4, PRMT1, CLDN3, SLC1A1, PECR, HK1, CST6, DDR1, CA11, CFAP95, PPL, PTPRU, HLA-DPB1, SNTG2, OCLN, MANEAL, EID3, RUNDC3A,
GMPR2, MAPKAPK3, L3HYPDH, FAM131B, SACK1G, RGL3, STAMBP, CEBPA, SPATA25, RASL11B, ZNF488, RELL2, HDDC2, PDE3A, SYNGR3, ADCY8, LRRN1, SYN3, CPT2, SPINT1, RAP1GAP2, NUP210, OXCT1, PFDN6, GPT2,
KDSR, GAPDH, RP5-1187M17.10, NSUN5, NKX3-1, MAT1A, SOWAHC, FAM241B, UNC93B1, SLC33A2, RAP1GAP, EARS2, CARMIL2, NHSL3, KCNJ11, BSPRY, PABPC1L, SLC15A3, COBL, TMEM39A, SYTL5, SLIRP, PRSS8, FBXO44, SLC6A8,
SLC39A10, FBXO41, SLC8A2, PCOLCE, SLC25A38, B4GALNT3, CTNNA2, PKP2, VEGFA, HS6ST2, TSPAN33, TMEM198, CYP2U1, ELOVL7, EIF2AK4, WIPF3, CDIP1, GCN1, B4GALT4, ITGA6, RAC3, SHFL, RIPK4, TGIF1, POP5,
CRB3, ANO9, CHST8, FOXA3, FBXO2, WDR97, SLAIN1, PTN, BICDL1, GPM6B, DMKN, PLEKHG3, EZR, SEC14L5, FAM110C, SORCS3, CLCNKA, ABCC1, PAK1, MTHFD2, CD9, LEMD1, PARD6B, PJA1, RHPN2

Gene set: Comprehensive Library Fate Engineering GSE159778 3
Study: GSE159778
